Set: BRD-K89209981_(4-(hydroxydiphenylmethyl)-1H-1,2,3-triazol-1-yl)(4-(hydroxydiphenylmethyl)piperidin-1-yl)methanone_A375_6.0_h_10.0_um
Species: Homo sapiens
Database: Harmonizome dataset LINCS L1000 CMAP Signatures of Differentially Expressed Genes for Small Molecules
Set type: small molecule perturbation
Association: gene-small molecule associations by differential expression of gene following small molecule perturbation
Measurement: gene expression by L1000 assay

Increased expression (63):
- 1060P11.3
- AARS1 (alanyl-tRNA synthetase 1)
- ALDOA (aldolase, fructose-bisphosphate A)
- ARHGEF2 (Rho/Rac guanine nucleotide exchange factor 2)
- ASNS (asparagine synthetase (glutamine-hydrolyzing))
- ATF3 (activating transcription factor 3)
- ATF4 (activating transcription factor 4)
- CARS1 (cysteinyl-tRNA synthetase 1)
- CBLB (Cbl proto-oncogene B)
- CBS (cystathionine beta-synthase)
- CD55 (CD55 molecule (Cromer blood group))
- CDC42 (cell division cycle 42)
- CHAC1 (ChaC glutathione specific gamma-glutamylcyclotransferase 1)
- COL3A1 (collagen type III alpha 1 chain)
- CRELD2 (CRELD disulfide isomerase 2)
- CTH (cystathionine gamma-lyase)
- CXCL3 (C-X-C motif chemokine ligand 3)
- CXCL8 (C-X-C motif chemokine ligand 8)
- DDIT3 (DNA damage inducible transcript 3)
- DDIT4 (DNA damage inducible transcript 4)
- EGR1 (early growth response 1)
- FKBP11 (FKBP prolyl isomerase 11)
- HERPUD1 (homocysteine inducible ER protein with ubiquitin like domain 1)
- HMOX1 (heme oxygenase 1)
- IGFBP3 (insulin like growth factor binding protein 3)
- IGHM (immunoglobulin heavy constant mu)
- IGKC (immunoglobulin kappa constant)
- IGKV1-5 (immunoglobulin kappa variable 1-5)
- IGKV4-1 (immunoglobulin kappa variable 4-1)
- IGL (immunoglobulin lambda locus)
- IGLJ3 (immunoglobulin lambda joining 3)
- IGLV3-19 (immunoglobulin lambda variable 3-19)
- ITPRID2 (ITPR interacting domain containing 2)
- MOCOS (molybdenum cofactor sulfurase)
- MT1F (metallothionein 1F)
- MT1M (metallothionein 1M)
- MT1X (metallothionein 1X)
- MT2A (metallothionein 2A)
- MYC (MYC proto-oncogene, bHLH transcription factor)
- NEFL (neurofilament light chain)
- NIBAN1 (niban apoptosis regulator 1)
- NUPR1 (nuclear protein 1, transcriptional regulator)
- PCK2 (phosphoenolpyruvate carboxykinase 2, mitochondrial)
- PHGDH (phosphoglycerate dehydrogenase)
- PKM (pyruvate kinase M1/2)
- PMAIP1 (phorbol-12-myristate-13-acetate-induced protein 1)
- PSAT1 (phosphoserine aminotransferase 1)
- PSPH (phosphoserine phosphatase)
- PYCR1 (pyrroline-5-carboxylate reductase 1)
- SARS1 (seryl-tRNA synthetase 1)
- SERPINE2 (serpin family E member 2)
- SHMT2 (serine hydroxymethyltransferase 2)
- SLC7A11 (solute carrier family 7 member 11)
- STC2 (stanniocalcin 2)
- TCN1 (transcobalamin 1)
- TRIB3 (tribbles pseudokinase 3)
- TSC22D3 (TSC22 domain family member 3)
- TXNL4B (thioredoxin like 4B)
- VCAN (versican)
- VEGFA (vascular endothelial growth factor A)
- WARS1 (tryptophanyl-tRNA synthetase 1)
- XBP1 (X-box binding protein 1)
- YARS1 (tyrosyl-tRNA synthetase 1)

Decreased expression (13):
C7, CD24, HSPA1A, TCF21, ADH1B, EFEMP1, ST14, RARRES1, SMAD6, H2AC8, HSPH1, S100A8, KRT4
